Organism: Homo sapiens
Source: Enrichr library LINCS L1000 Chem Pert
Set type: genes differentially expressed after treatment with a drug or compound
Resource: https://clue.io/

Up-regulated or higher (71):
AKAP13, APOD, AUTS2, BTG1, CALD1, CBLB, CCNG2, CD24, CDKN1B, CDKN1C, CHIC2, CHRDL1, COL14A1, CREB1, CYTH1, DEPP1, DKFZP586I1420, DLK1, DNAJC12, DST, EFNA1, EGFR, ENPP2, EPAS1, FGFR2,
FN1, FZD7, GATA3, GRB10, GULP1, IFIT1, IGFBP7, IGHM, INA, IQGAP1, KLF6, L1CAM, MAOB, MAP7, MBNL2, MS4A1, NEFL, NNMT, PAPSS2, PEG10, PLAAT3, PLCB1, PROM1, PXDN, RABGAP1L,
RAMP1, RBPMS, RPS4Y1, SCGB2A2, SFRP1, SLC15A2, SLC38A2, SORL1, SOX4, STX7, SYNE2, SYT1, TES, TFAP2A, TFAP2B, TGFBR2, TMT1A, TSC22D3, TUBA1A, VCAN, VTCN1

Down-regulated or lower (45):
- IFRD2 (interferon related developmental regulator 2)
- TMPRSS11E (transmembrane serine protease 11E)
- IL1B (interleukin 1 beta)
- SLC7A1 (solute carrier family 7 member 1)
- PPBP (pro-platelet basic protein)
- EIF4E (eukaryotic translation initiation factor 4E)
- RHCG (Rh family C glycoprotein)
- HBB (hemoglobin subunit beta)
- CNN3 (calponin 3)
- HSPA1A (heat shock protein family A (Hsp70) member 1A)
- THAP12 (THAP domain containing 12)
- LY6D (lymphocyte antigen 6 family member D)
- LMO2 (LIM domain only 2)
- CXCL8 (C-X-C motif chemokine ligand 8)
- S100A12 (S100 calcium binding protein A12)
- SATB2 (SATB homeobox 2)
- HBD (hemoglobin subunit delta)
- PSPH (phosphoserine phosphatase)
- HSPA14 (heat shock protein family A (Hsp70) member 14)
- GOLM1 (golgi membrane protein 1)
- AFG2B (AAA ATPase AFG2B)
- PRPF4 (pre-mRNA splicing tri-snRNP complex factor PRPF4)
- GAD1 (glutamate decarboxylase 1)
- CEMIP (cell migration inducing hyaluronidase 1)
- CEACAM6 (CEA cell adhesion molecule 6)
- COL1A2 (collagen type I alpha 2 chain)
- PI3 (peptidase inhibitor 3)
- COL3A1 (collagen type III alpha 1 chain)
- KRT4 (keratin 4)
- SERPINB2 (serpin family B member 2)
- JMJD6 (jumonji domain containing 6, arginine demethylase and lysine hydroxylase)
- ELP1 (elongator acetyltransferase complex subunit 1)
- APOC2 (apolipoprotein C2)
- POSTN (periostin)
- DNAJB1 (DnaJ heat shock protein family (Hsp40) member B1)
- RRS1 (regulator of ribosome synthesis 1)
- MMP9 (matrix metallopeptidase 9)
- SLC4A4 (solute carrier family 4 member 4)
- CEACAM5 (CEA cell adhesion molecule 5)
- LCN2 (lipocalin 2)
- CDC25A (cell division cycle 25A)
- CCL20 (C-C motif chemokine ligand 20)
- CRISP3 (cysteine rich secretory protein 3)
- H1-0 (H1.0 linker histone)
- ZDHHC6 (zDHHC palmitoyltransferase 6)

Gene set: LJP006 MCF10A 3H-AZD-8055-1.11
